Organism: Homo sapiens
Source: Harmonizome dataset Carcinogenome Chemical Perturbation Carcinogenicity Signatures
Set type: small molecule perturbation
Association: gene-small molecule perturbation associations by differential expression of gene following small molecule perturbation
Measurement: gene expression by L1000 assay

Increased expression (30):
- MLLT11 (MLLT11 transcription factor 7 cofactor)
- RPP38 (ribonuclease P/MRP subunit p38)
- UBQLN2 (ubiquilin 2)
- PPARG (peroxisome proliferator activated receptor gamma)
- NOTCH1 (notch receptor 1)
- NUDT9 (nudix hydrolase 9)
- KCNK1 (potassium two pore domain channel subfamily K member 1)
- VAV3 (vav guanine nucleotide exchange factor 3)
- EGF (epidermal growth factor)
- DDIT4 (DNA damage inducible transcript 4)
- CDC45 (cell division cycle 45)
- GPATCH8 (G-patch domain containing 8)
- NOSIP (nitric oxide synthase interacting protein)
- PCK2 (phosphoenolpyruvate carboxykinase 2, mitochondrial)
- APBB2 (amyloid beta precursor protein binding family B member 2)
- MTHFD2 (methylenetetrahydrofolate dehydrogenase (NADP+ dependent) 2, methenyltetrahydrofolate cyclohydrolase)
- ADAT1 (adenosine deaminase tRNA specific 1)
- ARID4B (AT-rich interaction domain 4B)
- AARS1 (alanyl-tRNA synthetase 1)
- MMP1 (matrix metallopeptidase 1)
- CYCS (cytochrome c, somatic)
- CCP110 (centriolar coiled-coil protein 110)
- CPSF7 (cleavage and polyadenylation specific factor 7)
- TMEM33 (transmembrane protein 33)
- ZNF518A (zinc finger protein 518A)
- EI24 (EI24 autophagy associated transmembrane protein)
- ANO1 (anoctamin 1)
- PHGDH (phosphoglycerate dehydrogenase)
- RPS6KA1 (ribosomal protein S6 kinase A1)
- GOLGA4 (golgin A4)

Decreased expression (182):
NUP85 PCNA CHMP4B MAPK13 NRIP1 PSMD2 PKIG ZNF586 GNAS HSPA8 RNF167 FGF23 DRD1 RIT2 ZFR2 DDX3Y AKAP5 DEFB126 OTUD7B LIN7B ULBP1 EXT1 MEP1B H3-4 KCNA10
SLC8A2 ST6GALNAC2 GABRA3 TRHR GPR75 CBX8 ACAA1 CDHR2 ZNF250 BRINP1 ARMCX4 RGS9BP SCAI PCDHB12 ZNF613 PACC1 ZNF415 OR1E2 CHIA IL3 ZNF221 HEYL RBM34 TAS2R16 ZIC4
NRSN2 TRPC4 GRIA4 GRM5 FIG4 GUCA1ANB-GUCA1A GRIA1 WRNIP1 HUNK ZNF660-ZNF197 SLC1A6 ADRA2B NLGN1 ZNF606 SLC52A1 LRAT OR2B6 S100G MKRN3 MAP1LC3C ZNF334 S1PR2 AMELX PNOC SYP
NDUFAF5 HTR2C SUMO4 KIR2DS4 ZBTB38 SLC17A1 TACR3 GRM7 MAP4K1 LDHC DNAJC15 CMTM6 ELL2 PSG5 ACTG1 LMAN1L SSTR1 CHRNA10 GRIK1 ZNF274 LSM5 ZNF813 OR2F1 HOPX HTR3B
GLRA1 BPY2B H2AP DDX25 ATP5F1E KCNK2 ADCYAP1R1 KCNAB1 LRP1B CD52 TBL1XR1 SNTG1 HSPB7 RBP3 TAS2R7 MAGEB3 LOC102725023 MTNR1B ZNF585B SORCS3 FGF22 ACTL6B AZGP1 TBX4 ZNF223
RNF17 B4GALNT1 KIR3DL1 ACE DNAJB6 DLK2 RND1 NEUROD6 IFNA2 FOXD3 KCTD2 KRTAP1-3 FGF14 IFNA16 SLITRK2 ARMCX6 KHDRBS2 ASIC2 HABP4 SCN8A GPR15 CHFR OR5I1 TBC1D22B PARK7
FAM246A TAS2R8 CRX SPINT4 SAGE1 SAMD14 FOXN1 ELOA2 SCG3 KCNJ4 GPR50 ZNF208 PRSS50 MEPE TLX1 GRM8 CADM3 PTPRN GRM6 ANKS1B OR1E1 NTN3 HIGD1B CD58 KCNA4
SLC34A2 ALDOC CRISP1 GGA3 TSKS BRDT AIG1

Gene list: CRCGN008_HEPG2_24H:G04
tetracycline 5.03 um perturbation at 24 h in HEPG2 (Carcinogenome)
